Gene list: LJP006 HCC515 24H-KIN001-043-3.33
Species: Homo sapiens
Database: Enrichr library LINCS L1000 Chem Pert
Set type: genes differentially expressed after treatment with a drug or compound
Resource: https://clue.io/

Up-regulated or higher (79):
- ASNS (asparagine synthetase (glutamine-hydrolyzing))
- KLK11 (kallikrein related peptidase 11)
- EGR1 (early growth response 1)
- SFRP1 (secreted frizzled related protein 1)
- MYBPC1 (myosin binding protein C1)
- JCHAIN (joining chain of multimeric IgA and IgM)
- HDDC2 (HD domain containing 2)
- YARS1 (tyrosyl-tRNA synthetase 1)
- GLTP (glycolipid transfer protein)
- FZD7 (frizzled class receptor 7)
- CCL20 (C-C motif chemokine ligand 20)
- STC2 (stanniocalcin 2)
- ADRB2 (adrenoceptor beta 2)
- GLIPR1 (GLI pathogenesis related 1)
- ABCA8 (ATP binding cassette subfamily A member 8)
- CHI3L1 (chitinase 3 like 1)
- GAS7 (growth arrest specific 7)
- GEM (GTP binding protein overexpressed in skeletal muscle)
- NAV3 (neuron navigator 3)
- TARS1 (threonyl-tRNA synthetase 1)
- FOSB (FosB proto-oncogene, AP-1 transcription factor subunit)
- CFH (complement factor H)
- CD44 (CD44 molecule (IN blood group))
- CEBPG (CCAAT enhancer binding protein gamma)
- PPP1R15A (protein phosphatase 1 regulatory subunit 15A)
- PTX3 (pentraxin 3)
- GPNMB (glycoprotein nmb)
- SLC7A11 (solute carrier family 7 member 11)
- ERAP2 (endoplasmic reticulum aminopeptidase 2)
- HMGA1 (high mobility group AT-hook 1)
- AMD1 (adenosylmethionine decarboxylase 1)
- PTGDS (prostaglandin D2 synthase)
- CHAC1 (ChaC glutathione specific gamma-glutamylcyclotransferase 1)
- CYTL1 (cytokine like 1)
- SLC1A4 (solute carrier family 1 member 4)
- GRIA2 (glutamate ionotropic receptor AMPA type subunit 2)
- GALNT7 (polypeptide N-acetylgalactosaminyltransferase 7)
- DDIT3 (DNA damage inducible transcript 3)
- TMEM158 (transmembrane protein 158)
- SORD (sorbitol dehydrogenase)
- NIBAN1 (niban apoptosis regulator 1)
- STEAP1 (STEAP family member 1)
- DUSP5 (dual specificity phosphatase 5)
- EIF4EBP1 (eukaryotic translation initiation factor 4E binding protein 1)
- CCL5 (C-C motif chemokine ligand 5)
- HCAR3 (hydroxycarboxylic acid receptor 3)
- UPP1 (uridine phosphorylase 1)
- FMO2 (flavin containing dimethylaniline monoxygenase 2)
- PRKACB (protein kinase cAMP-activated catalytic subunit beta)
- CLIC5 (CLIC family member 5)
- PDLIM3 (PDZ and LIM domain 3)
- LRIG1 (leucine rich repeats and immunoglobulin like domains 1)
- ARL4C (ARF like GTPase 4C)
- ESR1 (estrogen receptor 1)
- SYNJ2 (synaptojanin 2)
- IFRD1 (interferon related developmental regulator 1)
- TIPARP (TCDD inducible poly(ADP-ribose) polymerase)
- ODC1 (ornithine decarboxylase 1)
- KLK10 (kallikrein related peptidase 10)
- TRIM16 (tripartite motif containing 16)
- MAB21L2 (mab-21 like 2)
- PDLIM5 (PDZ and LIM domain 5)
- PSAT1 (phosphoserine aminotransferase 1)
- IL6 (interleukin 6)
- PYCR1 (pyrroline-5-carboxylate reductase 1)
- GREM1 (gremlin 1, DAN family BMP antagonist)
- DPYSL3 (dihydropyrimidinase like 3)
- CXCL14 (C-X-C motif chemokine ligand 14)
- CYP1B1 (cytochrome P450 family 1 subfamily B member 1)
- LY75 (lymphocyte antigen 75)
- MALL (mal, T cell differentiation protein like)
- EFNB2 (ephrin B2)
- JAM2 (junctional adhesion molecule 2)
- GDF15 (growth differentiation factor 15)
- FOSL1 (FOS like 1, AP-1 transcription factor subunit)
- CDK19 (cyclin dependent kinase 19)
- PPP3CA (protein phosphatase 3 catalytic subunit alpha)
- IMPDH2 (inosine monophosphate dehydrogenase 2)
- ATF3 (activating transcription factor 3)

Down-regulated or lower (74):
- DSP (desmoplakin)
- COL4A1 (collagen type IV alpha 1 chain)
- ASPM (assembly factor for spindle microtubules)
- COL18A1 (collagen type XVIII alpha 1 chain)
- CENPF (centromere protein F)
- CXCR4 (C-X-C motif chemokine receptor 4)
- EFEMP1 (EGF-like fibulin extracellular matrix protein 1)
- PAH (phenylalanine hydroxylase)
- PDZK1 (PDZ domain containing 1)
- KIF20A (kinesin family member 20A)
- SCGB2A2 (secretoglobin family 2A member 2)
- TNS3 (tensin 3)
- GLUL (glutamate-ammonia ligase)
- STMN1 (stathmin 1)
- TOP2A (DNA topoisomerase II alpha)
- IGFBP7 (insulin like growth factor binding protein 7)
- MATN2 (matrilin 2)
- PRSS23 (serine protease 23)
- TIMP3 (TIMP metallopeptidase inhibitor 3)
- SHANK2 (SH3 and multiple ankyrin repeat domains 2)
- JUP (junction plakoglobin)
- NEDD9 (neural precursor cell expressed, developmentally down-regulated 9)
- DAB2 (DAB adaptor protein 2)
- SPARC (secreted protein acidic and cysteine rich)
- ERBB2 (erb-b2 receptor tyrosine kinase 2)
- TPM1 (tropomyosin 1)
- P4HA1 (prolyl 4-hydroxylase subunit alpha 1)
- BNIP3L (BCL2 interacting protein 3 like)
- LTBP1 (latent transforming growth factor beta binding protein 1)
- KRT7 (keratin 7)
- TMT1A (thiol methyltransferase 1A)
- SLC16A3 (solute carrier family 16 member 3)
- GABARAPL1 (GABA type A receptor associated protein like 1)
- SNX10 (sorting nexin 10)
- CD93 (CD93 molecule)
- ABAT (4-aminobutyrate aminotransferase)
- IFIT1 (interferon induced protein with tetratricopeptide repeats 1)
- TIMP2 (TIMP metallopeptidase inhibitor 2)
- HBB (hemoglobin subunit beta)
- TUBA1A (tubulin alpha 1a)
- FGA (fibrinogen alpha chain)
- THBS1 (thrombospondin 1)
- SPINT2 (serine peptidase inhibitor, Kunitz type 2)
- TMSB15A (thymosin beta 15A)
- SOX4 (SRY-box transcription factor 4)
- SPDEF (SAM pointed domain containing ETS transcription factor)
- COL5A1 (collagen type V alpha 1 chain)
- NUSAP1 (nucleolar and spindle associated protein 1)
- COL4A2 (collagen type IV alpha 2 chain)
- VAV3 (vav guanine nucleotide exchange factor 3)
- CCN2 (cellular communication network factor 2)
- SEC14L1 (SEC14 like lipid binding 1)
- CHGB (chromogranin B)
- INHBB (inhibin subunit beta B)
- FXYD2 (FXYD domain containing ion transport regulator 2)
- PEG10 (paternally expressed 10)
- KAT6B (lysine acetyltransferase 6B)
- KRT8 (keratin 8)
- GSTM3 (glutathione S-transferase mu 3)
- CD46 (CD46 molecule)
- ALDH1A1 (aldehyde dehydrogenase 1 family member A1)
- DAPK1 (death associated protein kinase 1)
- SCGB1D2 (secretoglobin family 1D member 2)
- GPER1 (G protein-coupled estrogen receptor 1)
- F11R (F11 receptor)
- VCAN (versican)
- TMEM50A (transmembrane protein 50A)
- GATA2 (GATA binding protein 2)
- GOLT1B (golgi transport 1B)
- FGB (fibrinogen beta chain)
- RALGDS (ral guanine nucleotide dissociation stimulator)
- FGG (fibrinogen gamma chain)
- AGR2 (anterior gradient 2, protein disulphide isomerase family member)
- SDC2 (syndecan 2)
